Set: CPC006 U937 6H-mk-2206-10.0
Species: Homo sapiens
Database: Enrichr library LINCS L1000 Chem Pert
Set type: genes differentially expressed after treatment with a drug or compound
Resource: https://clue.io/

Up-regulated or higher (91):
BICD1, PPP2R5D, BIRC2, PPIB, TRIM13, IRF5, CSNK1G2, NPHS1, INF2, CDC14B, NPRL3, FAM53B, PKP3, DTX2, CRB1, CD3E, GTF2H3, CAPN1, DYRK1B, ABCA5, DENR, BTBD3, PPFIBP2, ACRV1, BATF,
CLEC11A, CCDC81, KIF22, CCKAR, NPHS2, CAT, DAPK3, HIGD1B, ADAMTS7, COLGALT2, DAG1, DSG2, GRIN1, CALU, XRCC4, NTRK2, ARL2BP, TANC2, KRT31, AOX1, ALDH7A1, WDR26, HLA-DRA, TBC1D1, EPB41L1,
RRP12, ACTG1, NOTCH1, P2RY2, CACYBP, PCMT1, ACSBG1, NRG1, CTSE, CLIP1, PPP3R1, NOX1, GAS8-AS1, ELAVL1, SYNRG, CAPN9, FZD9, IQCH, ZBTB24, RELB, IGHM, IFNW1, HK1, CAPN10, TPI1,
KCNH6, ABCC1, DHX9, ACSF2, NRIP3, CYP2E1, IL16, PPIG, PTPN21, AK2, PLCB3, HERC5, ARIH2, ITGB3BP, PPIA, ATP6V1C1

Down-regulated or lower (49):
- ABCG1 (ATP binding cassette subfamily G member 1)
- ASIC4 (acid sensing ion channel subunit family member 4)
- ATP2B2 (ATPase plasma membrane Ca2+ transporting 2)
- ATP4A (ATPase H+/K+ transporting subunit alpha)
- BTF3P11 (basic transcription factor 3 pseudogene 11)
- CA2 (carbonic anhydrase 2)
- CBLB (Cbl proto-oncogene B)
- CCND3 (cyclin D3)
- CCP110 (centriolar coiled-coil protein 110)
- CENPC (centromere protein C)
- COL4A3 (collagen type IV alpha 3 chain)
- CSNK1A1 (casein kinase 1 alpha 1)
- CSNK1G1 (casein kinase 1 gamma 1)
- CYLD (CYLD lysine 63 deubiquitinase)
- CYP1A1 (cytochrome P450 family 1 subfamily A member 1)
- DAP (death associated protein)
- DDX28 (DEAD-box helicase 28)
- DDX6 (DEAD-box helicase 6)
- EDEM2 (ER degradation enhancing alpha-mannosidase like protein 2)
- ELAC2 (elaC ribonuclease Z 2)
- EML3 (EMAP like 3)
- ETV6 (ETS variant transcription factor 6)
- FBLN5 (fibulin 5)
- FERMT1 (FERM domain containing kindlin 1)
- FOXA2 (forkhead box A2)
- GABPB1 (GA binding protein transcription factor subunit beta 1)
- GH1 (growth hormone 1)
- GPD2 (glycerol-3-phosphate dehydrogenase 2)
- H3C12 (H3 clustered histone 12)
- HFE (homeostatic iron regulator)
- HLA-B (major histocompatibility complex, class I, B)
- HS3ST1 (heparan sulfate-glucosamine 3-sulfotransferase 1)
- HSP90AB1 (heat shock protein 90 alpha family class B member 1)
- IDH2 (isocitrate dehydrogenase (NADP(+)) 2)
- LINC00588 (long independently transcribed non-coding RNA 588)
- LMF2 (lipase maturation factor 2)
- MTF2 (metal response element binding transcription factor 2)
- POLD4 (DNA polymerase delta 4, accessory subunit)
- RB1 (RB transcriptional corepressor 1)
- RIGI (RNA sensor RIG-I)
- RTF1 (RTF1 homolog, Paf1/RNA polymerase II complex component)
- SESN1 (sestrin 1)
- TLE1 (TLE family member 1, transcriptional corepressor)
- TMEM109 (transmembrane protein 109)
- TNFRSF4 (TNF receptor superfamily member 4)
- ZSCAN12 (zinc finger and SCAN domain containing 12)
- ZSCAN16 (zinc finger and SCAN domain containing 16)
- ZYX (zyxin)
- ZZEF1 (zinc finger ZZ-type and EF-hand domain containing 1)
